CPC017 MCF7 24H-amoxapine-10.0
Homo sapiens, Enrichr library LINCS L1000 Chem Pert

Set type: genes differentially expressed after treatment with a drug or compound
Resource: https://clue.io/

Up-regulated or higher (15):
CEP85 CCR9 IMPDH1 GAPDH CDC20 NPM1 C6orf62 CALM1 GMNN LINC03124 DBP ADH5 MARS1 HTR5A APOE

Down-regulated or lower (6):
- BRCA2 (BRCA2 DNA repair associated)
- ZNF862 (zinc finger protein 862)
- ZNF821 (zinc finger protein 821)
- ZNF83 (zinc finger protein 83)
- APOC4 (apolipoprotein C4)
- ASGR2 (asialoglycoprotein receptor 2)
